Organism: Mus musculus
Source: Enrichr library Microbe Perturbations from GEO
Set type: genes differentially expressed after infection
Resource: http://www.ncbi.nlm.nih.gov/geo/

Up-regulated or higher (228):
Cfap95, Pclaf, Cstdc2, Coxfa4l3, Acod1, Adat2, Adh7, AI661384, Slfnlnc, Aif1, Akr1c19, Alg13, Apol9b, Areg, Arxes1, Asgr1, Atf3, Atp6v1b1, AW112010, Batf2, Bbs1, Bcl2l14, Bdkrb1, Bhlhe40, Bnc1,
C2, Cacna1s, Calhm6, Ccdc122, Ccl11, Ccl12, Ccl2, Ccl4, Ccl7, Ccl8, Ccn1, Ccnb2, Ccne2, Cd200r4, Cd207, Cd274, Cd3d, Cd3g, Cd5, Cd69, Cd8b1, Cdc6, Cdca5, Cdca8, Cenpq,
Cenpw, Ch25h, Chac2, Chchd6, Ciart, Cks1b, Clca1, Cldn22, Clec1b, Clec4d, Clec4e, Clec5a, Clec7a, Csrnp1, Ctse, Cxcl1, Cxcl10, Cxcl2, Cxcl3, Cxcl5, Cxcl9, Cyp2a5, D130043K22Rik, D930003E18Rik, Dapl1,
Dbp, Ddx3y, Dmrt2, Dscc1, Dynlt4, Epop, Ect2, Efcab10, Efhc2, Egr1, Egr3, Erln, Eva1a, F630007L15Rik, Fcgr1, Fos, G530011O06Rik, Gbp10, Gbp2, Gbp3, Gbp6, Gbp8, Gins2, Gm11992, Zfp991,
Gm16316, GM20249, GM2397, Gm8221, Gm8267, Gmnn, Gp5, Gp9, Grp, Gsta2, Gvin1, Gzmb, H2-Eb2, H2-Q2, H3c2, Hcar2, Hcst, Hlf, Ido1, Ifi204, Ifi205, Ifi27l2a, Ifi47, Ifit1, Ifit3,
Ifng, Igtp, Iigp1, Il18bp, Il1b, Irf7, Irgm1, Irgm2, Isg15, Kif22, Klrg1, Lair1, Lcn2, LOC381765, LOC665506, Ly6i, Mad2l1, Meig1, Melk, Milr1, Mmp12, Ms4a4c, Ms4a6b, Mthfd1l, Mx1,
Myl3, Ncapg2, Npm3-ps1, Nr1d1, Nr1d2, Nuf2, Il4i1b, Oas1a, Oasl1, Obscn, Orm1, P2ry10, Panx1, Pbk, Pcbd2, Pcdhb7, Pet100, Pih1d2, Plac8, Plcxd3, Plekha6, Polr2k, Ppbp, Ppil6, Prg4,
Psat1, Psmb9, Ptgs2, Rad51, Rbm46, Rbp7, Rgs1, Rgs18, Rnaseh2b, Rpa3, Rpl17, Rpl31, Rrm2, Rsad2, Rtp4, S100a4, S100a8, S100a9, Saa3, Samd12, Sh2d1a, Slamf8, Slc27a2, Slc7a5, Slfn4,
Smim5, Spc24, Spink4, Syce2, Tcap, Tex11, Tgtp1, Timp1, Trav9d-3, Tspan4, Tubb1, Ubd, Ube2l6, Uchl1, Usp18, Wfdc17, Wfdc21, Xcl1, Xlr3b, Ywhaz, Zbp1, Zbtb16, Zcchc10, Zfp119a, Zfp119b,
Zfp36, Zfp429, Zfp13

Down-regulated or lower (372):
GM19858, Syt17, LOC100503186, Myo1d, C920006O11Rik, Polm, Chka, Cd37, Tnnt3, Trim39, Trim41, Gmpr2, AI314760, Pnpla6, Trmt1l, LOC75771, C230037E05RIK, Atp5f1c, Tmem100, Eln, 4930518I15Rik, Adm, LOC100503146, 4930445K14Rik, Zfp653,
Slc22a17, Pck1, E030024N20Rik, Myl6b, Trim35, GM3426, Akr1b10, Cdk18, Clmp, Guf1, Foxs1, Lrp1, Mup7, Snhg11, Taf15, Adam33, LOC100503057, 4432414F05Rik, Nrbp2, Clk4, Napsa, AA617406, 5730480H06Rik, Ogt, Ddx50,
Ttc14, D3Ertd34e, Tubgcp6, Adig, Ltbp3, Fyco1, 6430501K19Rik, P2rx5, 9030419F21Rik, Cyp2e1, A430081F14RIK, 8430436C05RIK, C5ar1, Evc2, Tmem87a, St3gal1, Kank3, Atat1, Zfp612, Kifc2, 6030487A22Rik, Lamc3, Sbno2, Pagr1a, 4933411D12Rik,
Ephx3, Phyhd1, Igkv15-103, Cyp26b1, Gm19313, AW557046, Akap8, Pus3, Bmal1, Lzts3, 6430706D22Rik, Ppp1r10, Tardbp, Mrln, AU015263, A930026B05Rik, LOC552901, 9630010G10Rik, Ly6e, Glipr2, Ddit3, C79242, Nfil3, Fbxw5, Ints6l,
Usp40, Prkcd, D1Ertd564e, Tbc1d23, Srrm2, Rgs11, Ankrd16, Irf3, Amy1, Ndel1, Malat1, Dancr, B230214O09Rik, Rasl11a, 1500032P08Rik, Hdac6, E330018D03RIK, Clpx, Plcb4, Itgb6, A930013F10Rik, Slc27a1, Dleu2, 6720422M22Rik, Mir17hg,
Zbtb12, Marf1, Il22ra2, LOC100505067, Cidec, C920021L13Rik, 5430405H02Rik, Acsm3, 9530006C21Rik, Snhg7, Pcdhgc4, 2810043O03Rik, B930096F20RIK, Lmf2, Pnn, D330040H18Rik, Garnl3, Nrp, Polg, Nisch, Snrnp48, Tubgcp4, Calu, Ap2a2, Dpf2,
AW987390, Gm6297, Slc27a3, Ednra, Snhg26, Cytl1, Leng8, Sec16b, Rab44, Traf1, Izumo4, 9030425P06Rik, Mirlet7d, C430045I18Rik, Dot1l, Trp53inp2, 4831440E17Rik, Cpt1b, GM19913, Firre, Gm13889, Brd8, Pnisr, Mtx3, D230019N24Rik,
D830026I12Rik, Sned1, Hoxa1, Gtpbp2, 2810427A07Rik, Zswim8, 3110005L24Rik, A230058F20Rik, 1700056N10Rik, Fnbp4, Efhd1, 5930427L02Rik, Marco, 1810019D21Rik, C130068B02Rik, E230012J19Rik, Six5, Slc10a6, Ca3, Arglu1, Ggcx, Puf60, Tmem45b, Trarg1, Slc7a10,
Fhod1, Heg1, Col1a1, Neurl3, Rhbdl1, C79946, Nfic, Osbpl7, 4633401B06Rik, Mettl25b, 5430404G13Rik, Spon2, 2810405F17Rik, Ephx2, C030013E06Rik, Usp19, Bpifa1, Safb2, Leo1, 5830407P18Rik, 2210016H18Rik, Adamtsl4, Pisd, Ikbke, A930005H10Rik,
Clec12b, Ccnl2, AI503301, Cped1, Fn1, C130045F17Rik, Smoc1, Mirlet7b, Npas2, LOC497255, Tmem219, Zmym6, 9230104K21Rik, LOC100503888, Rbm39, Git2, Vezt, Prdm15, Pex6, Amz1, Gm32819, A130064L14RIK, A530020G20Rik, Lgals4, A130088B03Rik,
Tex15, A330001L22Rik, Gm38457, 2610319H10Rik, Kcnk3, A930004J17Rik, Mospd2, Grcc10, Ccdc163, Ifnz, Setd3, Mbd6, Prpf38b, Dnm3os, Arap3, Proser1, 5330406M23Rik, Osr1, AI428301, LOC100505087, Sfswap, Ccnjl, Man2b1, Mir100hg, 2610507I01Rik,
LOC100504837, Vipr2, Mrgprf, Gigyf1, Nkx2-1, Sf3b3, 2700079J08Rik, Gpc2, Gm17396, Klhdc8b, A430108E01RIK, Chkb, AA386476, Tle2, Fam222b, 6720427H10Rik, Tcf25, Trpc2, Adamts15, Fam193b, Gm9856, 5830469G19Rik, Foxred1, 2610202C22Rik, Ndor1,
Paqr9, Zscan18, Plpp7, A130071D04Rik, Mylk4, D130084N16Rik, 2310035P21Rik, C80998, Zfp950, AI449212, 4833441D16Rik, Ncoa7, C230076A16Rik, Fhl1, Arhgef15, LOC100047957, LOC100503214, Mir142, A130014A01Rik, Reno1, AU017263, Cemip2, Slc6a2, Gm4354, 9330151L19Rik,
Echdc2, Aoc3, Gm3893, AU019559, Itprip, 1300002E11Rik, Tsnax, A630026N12Rik, AU014973, A130010C12Rik, Neat1, Glp1r, Cnot3, Fendrr, 4933439C10Rik, Tet2, Zfc3h1, Zfp692, Fam53b, Rbm5, Rprd1a, Asb2, H3c3, Popdc2, Kmt5c,
5830411K21RIK, Gimap6, Zfp784, Adamtsl2, D330022H12Rik, Pdk4, Vamp1, Adamts10, A330023F24Rik, AU014972, Rps6kb2, D19Ertd409e, Gns, 5830428M24Rik, AI503316, 4632427E13Rik, Ube2j2, H3f3b, Zfp652, Corin, LOC100505027, Fam124b

Gene list: Mycobacterium tuberculosis_mouse_lung_GDS4257_microbe:64
Study: GDS4257
